Set: STRADB knockdown 96h PC3
Species: Homo sapiens
Database: Enrichr library L1000 Kinase and GPCR Perturbations
Set type: genes differentially expressed after knockdown, knockout, mutation or overexpression of the named gene
Resource: https://clue.io/

Up-regulated or higher (300):
CADM3, KLHL11, CD33, GSTM2, KIR3DL3, PEX11A, EWSR1, LIN37, SDK2, RBP3, AOC4P, ALMS1, DUS4L, RUNX1T1, DOCK5, HLA-F-AS1, ZNF350, ELAC1, LOC100130741, STAG3L1, RECQL5, ACKR5, B3GALT2, IMPDH1, MAD1L1,
GSC2, MTMR14, TAF6L, LRPAP1, PPP4R4, PSMA6, RGS12, HLA-DMA, ZNF175, FZR1, RC3H2, CCL1, STAB2, C1QTNF3, C5AR2, ESRRG, LRPPRC, PDGFRA, ZNF573, NXF2, STAP2, ZNF354A, C1QBP, XCR1, TNNT2,
CNNM1, ZNF408, PML, SSTR1, PTPN14, ARMC7, SNRPN, ZNF16, PLA2G3, RHBDD3, KLHL1, NENF, PICK1, LINC01711, ABCG5, TSSC4, MAPK11, PCDHGA3, ZNF407, SLC35E2A, MINDY2, ASPHD1, ALX4, CSTF2T, ALPK3,
LOC100287590, ZNF224, MASP2, PGAP3, JAK2, PELP1, KDM5A, CFHR5, CA5BP1, HNRNPA1, APOL3, COX5B, CA1, APC, H2AJ, TRIM29, PPP1R11, ONECUT1, GNA15, FBXL4, HBBP1, SEMA7A, ADH1C, EPS8L1, LINC02249,
FBXO11, ASMTL-AS1, EYA2, WDR25, CFAP70, PHF7, CHRNB2, RORB, HACL2, OMP, AAMP, PHF24, FUT2, HHAT, IGLV6-57, GPR137, ADAMTS13, HSD17B7, POU6F1, ANKRD12, KRIT1, LOC647070, PEBP1, TSR1, HEG1,
MYOC, CACTIN, WSCD2, PSG1, FBXW11, POLRMT, LCT, SKP2, MAP2K5, SMO, ADCY10, ZFTRAF1, ABCC8, SETD6, DPYSL4, CNOT8, CLCN5, FDXR, UBXN1, LOC202181, B3GNT4, KL, CLTB, HSPA1L, ZNF783,
AVPR1A, GALR1, SYNE1, SIAH1, CLDN15, CDC37, DDI2, PRG4, KANK3, GK3, AAAS, DNAI2, PCDHGA9, HTR7, LHB, KCNK13, REXO4, LOC220077, RPS14P3, SPATA31C2, SPTLC3, LILRB5, TRGV5, SRRD, MYRIP,
RPS2, FAM120C, IL12RB1, PRKCE, GTPBP1, EIF3F, LCN1, MATN1, ARL4D, ABCA4, TMEM143, SFTPB, EEF2, DEPP1, DKKL1, MRPL4, IL5RA, PRKAG2, RPS15, C22orf31, MCF2L-AS1, CCL13, DLL3, LYPLA2, CATSPERZ,
GRB10, SH2B1, PRIM2, GPT, COL4A3, CD80, FRMD4B, SH3BP1, HSD3B1, PIN4, ATXN2L, POLR2A, TCP10L3, GINS3, TUBA8, MED25, ZNF814, SPAG6, HEXIM1, CLDN11, PMS2P2, HOXA5, STUM, SLAMF1, RSL24D1,
OSGIN1, WDR33, CCDC70, MXD4, PFKL, DENND3, STX1A, AHDC1, CRYBB2P1, PRRC2A, OR7E24, TCF4, LOC79999, CHIA, MIA2, CACNA1G, TNXB, HPS6, NR3C1, YEATS4, URGCP, GIP, ANKRD55, MEF2A, KRTAP4-7,
TTLL3, BICDL1, CCDC85B, AOC2, RAD54L2, PITPNA, GABPB1-IT1, FGF13, CCNT2, PYCARD, CCP110, ANTKMT, CSTA, NKX2-5, CEP152, ZFP69B, LRRC49, MAGEB4, CLN8, IVD, EIF4EBP1, PDX1, DNAJC28, KIR2DL1, HAAO,
DELEC1, OSBP2, KCNJ14, ZNF280B, DHX8, CITED1, HYDIN, PHGDH, ARMC6, PHTF2, ABL2, UST, PRR3, REV3L, FBXO38, DENND5B, IGLV4-60, ACOX1, NGB, RNF167, PCDHGA11, CDS1, CCAR2, FOXL2, IL20RA

Down-regulated or lower (300):
CCKAR SLC29A2 PRSS8 TCP11L1 OPRM1 CTSW F2RL3 TAL1 MAD2L1 TBC1D29P BIRC5 GON4L NCAPH2 PIWIL1 HCRT YTHDF3 EFHC1 METTL18 LRAT IFNA5 RPS18 WASHC3 HOXC6 ID2B ITGAE
CDX2 WWC3 VPS26C PPP2R3C BABAM1 YPEL1 DUS1L KIF20A DGCR5 LRRC41 DIAPH2-AS1 KLC2 PRPF6 HBQ1 CRCP EEF1G CFAP43 TDRD1 FIP1L1 AMELY C13ORF41 CEACAM3 ZNF202 CCNK ERCC8
SOX30 MATN2 OR1A2 LOC100506571 MAPRE3 B9D2 BMP6 NBEA API5 GDNF PPIA TBC1D13 LEP RPL30 ASMT FASTK KSR1 GPATCH4 MYL7 RPS4X CAPN10 SCAMP3 ZNF180 ZBTB24 HOXB3
FOXA1 SLC18A1 ZKSCAN1 H2AC4 HJURP ASF1B ATP1B1 LMX1B SLC38A12 CLBA1 CD6 DERA FASLG ZNF154 OCEL1 HDAC3 FUT7 PLEK NKAIN1 VPS28 KPNA3 RTN2 NT5M WNT10B MCL1
H2BC11 GLIPR1 LLPH PPBPP2 AKAP5 ANGEL2 RBMY2FP CCDC82 ZNF430 COPA GABARAPL2 CFAP74 CIDEC TMEM50A FLJ21369 PIGC POLH PSMG2 PTPRM ACR HLA-DQB2 APOBEC1 SEMA4G SENP6 EXOSC1
CLDN9 CD151 RPS23 POLR3F TPGS2 HEMK1 FANCA MYDGF MAP7 N4BP3 RPL32 HAX1 CCDC91 LRRC19 LINC00472 PTPRN ANKRD7 TBX4 IL2 GPD2 ZNF507 DLG2 CDCA8 ABCB4 NCSTN
NARS2 NFIL3 SNRNP27 KRTAP9-9 WRNIP1 H3C1 FOXD2 ARSF ATP5F1C GFI1B TMEM50B TRPM1 IGHMBP2 DPP3 TTC1 RSU1 NOL10 HCRTR1 KIF4A PFDN4 CYP2R1 SCRG1 TP53AIP1 SC5D EXOC6B
SLC35A1 MKRN3 GNRH1 PCDHB12 RAD50 GABRG3 DYNC1I2 PIN1 MELTF DNAJA3 CERK ESPL1 RNF32 KLRC4 TPT1P8 MYO7A MBNL1 CDY1 GDF2 HOXA3 FNDC8 GOLIM4 PPIAL4A DTYMK MOB4
TIMM9 NEMF GGA2 EDDM3A EEF1A1 CSNK1G2 CCDC25 FFAR3 PIGV INVS EEF1E1 DYNC2LI1 GSK3A TFPI2 TMEM161A RPL41 ATAD5 C16orf95 TMC6 SLC5A1 WNT8B CHRNA10 ADRA2A GLI1 CDC27
IFNA7 HTR6 NEK2 SLC26A10P DPY19L1P1 RAB5IF OR7E19P UCP3 SPTLC1 ZNF221 MYNN CDH22 ZNF646 YAP1 TMC7 HLA-DMB OR2H2 RPL39 ADGRB2 TLCD3A OTUD7B GUSB ASB1 PAQR4 NBAS
PSMD5 ZC2HC1C CACNA2D3 NR2C1 PDHB NAGLU TARBP2 MTMR7 CYLC2 HEXA-AS1 IL36G IFNA4 CDK17 TMSB15A RPL37 NOX3 CDKL2 RB1 FAT1 RPL23A SLC2A1 TNFAIP6 MKRN7P CCDC198 KIF18B
H2BC14 TMEM223 TNFRSF10C PCDH11X HAP1 CCR6 TP63 RANBP2 ECE2 NBPF10 NEMP1 CISD1 NKAPD1 KIF1C DCTN6 OCLM NIN TBC1D19 TNFSF12 TEX11 PURG TMEM43 BMPR1B PVT1 HS2ST1
